Organism: Homo sapiens
Source: KEA3, L1000FWD kinase drug targets library
Content: genes that change under drugs that target the kinase (L1000)

Genes (427):
MYL11, HLA-DMA, LRP12, LGALS3BP, EPN2, SPIB, BCLAF1, HYOU1, GHITM, MT1H, UFM1, PMP22, SMARCA4, FXYD3, MARS1, NCK2, CALM1, SPINT1, SLC38A2, NEB, SLC66A2, KLF4, ITFG1, EIF2S2, SIK1,
PYCR1, TMEM47, CSTA, THBS1, AMD1, PLLP, STC2, TGFBI, CCT2, CYTL1, SMAD3, APOB, SLC1A5, FKBP11, FGFR3, PRSS8, MSH6, ENO1, MZB1, LDHB, KIF5C, ASS1, CHI3L1, WIPI1, IGKC,
MRPS16, COL6A1, IGLV1-40, JCHAIN, NCAN, PGC, ADA2, TPM1, PRORP, MTF2, S100A8, FAM107A, SULF1, DHRS2, TBC1D4, PEG3, SPARCL1, FABP1, NAA38, HSPA13, ORM1, RAP2A, TUBB3, TUBB4B, MYL1,
HOXC10, PPP2R3C, BAG2, MT1HL1, SYNCRIP, CNPY3, GATM, NFATC1, SLC7A11, AKR1C2, TUBB, PSRC1, CXADR, CDK7, MTCL1, CARS1, NRIP1, CPNE3, ASNS, ZFP36L1, ARMCX1, ARMCX6, APOH, DDIT3, TTC3,
ADAM9, MYBPC1, DLK1, ID4, CCL18, ME1, PSAP, MTHFD2, ZNF217, RAD21, XPNPEP1, SEMA3C, CLIC4, CRABP2, SELENOP, SSR4, CYP26B1, DDX17, GSTP1, TLCD3A, TTN, NUPR1, TANK, TNFRSF21, FOSB,
CALD1, AHNAK2, POU2AF1, TSPAN1, NUCB2, OLFML3, IGKV3-20, ADO, WFDC1, FZD5, DNAJB9, IL13RA1, DPYD, SCD, TCF4, MT1X, TOX3, DUSP2, OAT, TCEAL9, MARCKSL1, TNFSF10, ITIH2, CCN1, RAB31,
TGDS, NAA15, YWHAZ, GALC, CEBPB, NBPF10, CKM, CXCL13, ALDOB, C1S, TMSB15B, CPD, TUBB2A, VEGFA, IGLV2-23, IFRD1, IQGAP2, P2RY14, AQP1, SLC6A14, RHOB, STIMATE, RCBTB2, ATF4, HERPUD1,
S100A10, SMARCD2, NIBAN1, GPR183, RBP1, ADM, EXOSC8, RASSF2, MAPK1IP1L, SCPEP1, SLC25A36, MNDA, ALDH5A1, COL18A1, RAC2, IGFBP7, ESR1, CAPZB, PI4K2A, LY96, CEP57, SFN, KCTD3, SNX7, PTPRE,
MAN1A1, SCRG1, NEU1, IGKV1-5, EVI2B, PFKM, KRT15, ZBTB38, GOLGA8A, ARHGEF18, FRZB, GAS6, RABGGTB, IGLJ3, TPSB2, CD46, DAB2, WIPF1, SLC7A1, FUT1, ITGAM, GRWD1, SLC33A1, TNPO1, SEL1L,
GLUL, ID3, IGL, TRIM14, CX3CR1, ALCAM, GARS1, PFKP, RAD23B, PTN, AFP, DHCR24, PAWR, VCAM1, NLGN4X, SERPINF1, SDC2, FHL2, ADAM12, NTS, CLU, AHSG, NPRL2, LUM, SERBP1,
MARCHF6, NCK1, NACC2, IGHM, TUSC3, WFDC2, PHGDH, TFPI2, ACTG2, TNNC2, NPY1R, GAS2L1, LAMP2, ADH5, IARS1, AARS1, NQO1, IGF2BP3, CHAC1, DEFB1, IL1R2, RAB21, GFPT1, CYP51A1, ZFAND1,
LPIN1, IGHD, N4BP2L2, CCN2, DCK, GDF15, EIF2AK3, LRRC17, SLC3A2, TM6SF1, POSTN, SLC1A4, SOX9, FOXC1, GPM6A, AGR2, IGKV4-1, APOA2, SLPI, FGB, GPI, PLOD2, EIF4EBP1, GATA6, ASPH,
C4BPA, SHMT2, TCEAL2, KIT, ADARB1, BHLHE41, CCL5, KYNU, TNNT1, IRS2, ADD3, ZEB1, GRB10, TSPAN31, NR4A1, TF, NRCAM, ALB, WARS1, BPIFA1, CSGALNACT1, KANK1, GALNT3, KRT14, NETO2,
EGLN3, CTH, RAPGEF5, SCAND1, ICAM1, UPK1B, DDIT4, CIAPIN1, S100P, TARS1, SLC7A5, TXNRD1, EIF4G1, ACADVL, HMOX1, CPS1, CXCL12, OXTR, ASRGL1, GREM1, GPRC5A, TFF3, DIO2, POPDC3, GADD45B,
RAI14, PPIB, TM4SF1, TPBG, INHBE, CALML3, SLC75A1, GABRP, OLFM1, TNC, GULP1, RETREG1, SFRP4, DHCR7, SSPN, TNNI1, TYMP, CADM1, ITPR2, RTN2, DNAJC15, GABBR2, CXCL14, COPS7A, CXCL1,
GCLM, BET1, TCN1, DAPK1, SARS1, PNMA1, AGT, MBOAT2, NDRG1, S100A9, TNS3, AKR1B1, NUP62, CYP1B1, AR, MMP12, NSDHL, H1-2, ITM2A, ANPEP, EMP1, XBP1, MCL1, IGLL3P, EZR,
MYH11, GALNT6, PDIA6, IGLV3-19, ANKRD10, MT1G, ARMCX3, GUSBP11, HGF, SOBP, WSB2, TPSAB1, CEBPG, LY6E, PRKCZ, PEBP1, TPD52L1, CLCA1, KRT20, H2BC8, MAPKAPK5, SLC4A4, GGH, XPOT, PSAT1,
SH3YL1, EPHA4

Set: KDR CPC016 NPC 24H:BRD-K67831364-003-01-7:10
